Organism: Homo sapiens
Source: Harmonizome dataset NIBR DRUG-seq U2OS MoA Box Gene Expression Profiles
Set type: drug perturbation
Association: gene-drug perturbation associations by differential expression of gene following drug perturbation
Measurement: gene expression by RNA-seq

Increased expression (7):
RPS16 MYL6 MYL2 PPIC FKBP1A TIMM8B ZNF90

Decreased expression (6):
- CDK6 (cyclin dependent kinase 6)
- TMEM245 (transmembrane protein 245)
- RNF34 (ring finger protein 34)
- ANKRD10 (ankyrin repeat domain 10)
- INTS10 (integrator complex subunit 10)
- CERK (ceramide kinase)

Set: OB-78-PA58_0.01uM
Dose=0.01uM, Teglarinad, Glycerol-3-Phosphate Dehydrogenase (NAD+) Inhibitors;Nicotinamide Phosphoribosyltransferase (NMPRTase) Inhibitors;Signal Transduction Modulators;Inhibitory kappaB Kinase (IKK) Inhibitors targeting GPD1, NAMPT, CHUK (Novartis, 9961435)
Link: https://pubchem.ncbi.nlm.nih.gov/compound/9961435
